# LY-294002-429

Organism: Homo sapiens
Source: Harmonizome dataset CMAP Signatures of Differentially Expressed Genes for Small Molecules
Set type: small molecule perturbation
Association: gene-small molecule associations by differential expression of gene following small molecule perturbation
Measurement: gene expression by microarray

Increased expression (99):
ADISSP AGER AHR AKAP9 ANAPC2 ANKRD36B ATXN1 AXIN1 BCL6 BMAL1 C2CD2L CCNG2 CD55 COL5A3 CPE CYP17A1 CYP2B7P DNAJC24 DPP4 DRC4 DST DUSP4 DUSP6 ESR2 EXOC6B
FGD6 FRMD1 GAD2 GAS7 GGA1 GIMAP5 GIT2 GM2A GPR107 H2BC8 H3C6 H3C8 HBEGF HBP1 HOMER1 HOXA9 HP1BP3 HUS1 IFFO1 IFI35 IGF1 IGFBP5 INTS6 ITGB5 KCTD12
KHNYN KLHL20 KLHL24 L1CAM LHX3 LRCH1 MACROH2A2 MTERF4 MXD4 MYCBP MYT1 MZF1 NCOA3 NPAT OLFML2A PAIP2B PARVA PC PCBP2 PIM1 PLK3 POGZ POLD4 PTPRM RAD54L
RAPGEF3 RBM48 RNF185 RPL10 RPS2 RUNX1 SLC23A2 SLC37A4 STXBP5L TCF4 TFPI TKFC TMEM176A TMEM47 TMPRSS5 TNNT1 TRIM58 TUBA4B TULP3 WSB1 YPEL1 ZBTB25 ZER1 ZNF136

Decreased expression (100):
- MCM10 (minichromosome maintenance 10 replication initiation factor)
- MYL3 (myosin light chain 3)
- RPIA (ribose 5-phosphate isomerase A)
- GBX2 (gastrulation brain homeobox 2)
- ARR3 (arrestin 3)
- MYOC (myocilin)
- PIK3C2B (phosphatidylinositol-4-phosphate 3-kinase catalytic subunit type 2 beta)
- HAS2 (hyaluronan synthase 2)
- NDUFAF4 (NADH:ubiquinone oxidoreductase complex assembly factor 4)
- ATF1 (activating transcription factor 1)
- REXO4 (RNA exonuclease 4)
- SMYD5 (SMYD family member 5)
- LGALS13 (galectin 13)
- THNSL2 (threonine synthase like 2)
- GAL3ST4 (galactose-3-O-sulfotransferase 4)
- GBA1LP (glucosylceramidase beta 1 like, pseudogene)
- TNFRSF12A (TNF receptor superfamily member 12A)
- BCAS4 (breast carcinoma amplified sequence 4)
- SFTPA2 (surfactant protein A2)
- DPH2 (diphthamide biosynthesis 2)
- ELAVL2 (ELAV like RNA binding protein 2)
- PADI1 (peptidyl arginine deiminase 1)
- GDPD3 (glycerophosphodiester phosphodiesterase domain containing 3)
- KIFC1 (kinesin family member C1)
- HS3ST3A1 (heparan sulfate-glucosamine 3-sulfotransferase 3A1)
- TMEM51 (transmembrane protein 51)
- C11orf71 (chromosome 11 open reading frame 71)
- SH3TC2 (SH3 domain and tetratricopeptide repeats 2)
- PUS1 (pseudouridine synthase 1)
- GPR87 (G protein-coupled receptor 87)
- TMEM209 (transmembrane protein 209)
- RRS1 (regulator of ribosome synthesis 1)
- LOC440895 (two pore channel 3 pseudogene)
- PISD (phosphatidylserine decarboxylase)
- RRP9 (ribosomal RNA processing 9, U3 small nucleolar RNA binding protein)
- GRAMD2B (GRAM domain containing 2B)
- CDK6 (cyclin dependent kinase 6)
- MOCS3 (molybdenum cofactor synthesis 3)
- PWP2 (PWP2 small subunit processome component)
- TUBA4A (tubulin alpha 4a)
- TAF15 (TATA-box binding protein associated factor 15)
- YARS2 (tyrosyl-tRNA synthetase 2)
- IL1RAPL2 (interleukin 1 receptor accessory protein like 2)
- CHRNB2 (cholinergic receptor nicotinic beta 2 subunit)
- ZDHHC6 (zDHHC palmitoyltransferase 6)
- RIPPLY3 (ripply transcriptional repressor 3)
- C11ORF48
- XPA (XPA, DNA damage recognition and repair factor)
- RPUSD2 (RNA pseudouridine synthase domain containing 2)
- IL15RA (interleukin 15 receptor subunit alpha)
- CDR2L (cerebellar degeneration related protein 2 like)
- ABHD8 (abhydrolase domain containing 8)
- EMC9 (ER membrane protein complex subunit 9)
- MELTF (melanotransferrin)
- LOC441601
- CDC42EP1 (CDC42 effector protein 1)
- BATF3 (basic leucine zipper ATF-like transcription factor 3)
- LRFN4 (leucine rich repeat and fibronectin type III domain containing 4)
- STIMATE (STIM activating enhancer)
- GABRR2 (gamma-aminobutyric acid type A receptor subunit rho2)
- LZTS3 (leucine zipper tumor suppressor family member 3)
- OPRK1 (opioid receptor kappa 1)
- PCOTH (prostate and testis expressed opposite C1QTNF9B and MIPEP)
- GPR21 (G protein-coupled receptor 21)
- CPLANE2 (ciliogenesis and planar polarity effector complex subunit 2)
- HK2 (hexokinase 2)
- KCNS1 (potassium voltage-gated channel modifier subfamily S member 1)
- LENEP (lens epithelial protein)
- PLEKHO2 (pleckstrin homology domain containing O2)
- PTX3 (pentraxin 3)
- ERN2 (endoplasmic reticulum to nucleus signaling 2)
- EVPL (envoplakin)
- CUTC (cutC copper transporter)
- TRAF5 (TNF receptor associated factor 5)
- P2RY2 (purinergic receptor P2Y2)
- LMNB1 (lamin B1)
- HSPB7 (heat shock protein family B (small) member 7)
- TET3 (tet methylcytosine dioxygenase 3)
- MICA (MHC class I polypeptide-related sequence A)
- RNASEL (ribonuclease L)
- PAK1IP1 (PAK1 interacting protein 1)
- EXOSC9 (exosome component 9)
- BLMH (bleomycin hydrolase)
- GABRA4 (gamma-aminobutyric acid type A receptor subunit alpha4)
- TSEN2 (tRNA splicing endonuclease subunit 2)
- PFAS (phosphoribosylformylglycinamidine synthase)
- IFIT1 (interferon induced protein with tetratricopeptide repeats 1)
- STAT5A (signal transducer and activator of transcription 5A)
- MMACHC (metabolism of cobalamin associated C)
- MYOZ3 (myozenin 3)
- CHKB (choline kinase beta)
- CUEDC1 (CUE domain containing 1)
- ALKBH4 (alkB homolog 4, lysine demethylase)
- POP7 (POP7 ribonuclease P/MRP subunit)
- CLCA1 (chloride channel accessory 1)
- TSKU (tsukushi, small leucine rich proteoglycan)
- PRAME (PRAME nuclear receptor transcriptional regulator)
- UQCC1 (ubiquinol-cytochrome c reductase complex assembly factor 1)
- PTGFR (prostaglandin F receptor)
- PDE12 (phosphodiesterase 12)
